Gene list: MGS1249 Murine E12 heart Knockdown Sp3 v WT GSE9124
Species: Mus musculus
Database: Enrichr library SysMyo Muscle Gene Sets
Study: GSE9124
Set type: genes differentially expressed in disease samples or models against controls
Resource: http://sys-myo.rhcloud.com/

Up-regulated or higher (69):
- Bmi1 (Bmi1 proto-oncogene, polycomb ring finger)
- Aplnr (apelin receptor)
- Or4e1 (olfactory receptor family 4 subfamily E member 1)
- Pnliprp2 (pancreatic lipase-related protein 2)
- Adcy7 (adenylate cyclase 7)
- Rbm45 (RNA binding motif protein 45)
- Asic1 (acid-sensing ion channel 1)
- Bicral (BRD4 interacting chromatin remodeling complex associated protein like)
- Crim1 (cysteine rich transmembrane BMP regulator 1)
- Slc6a13 (solute carrier family 6 (neurotransmitter transporter, GABA), member 13)
- Adprh (ADP-ribosylarginine hydrolase)
- Adgrb2 (adhesion G protein-coupled receptor B2)
- Commd3 (COMM domain containing 3)
- Prkar2a (protein kinase, cAMP dependent regulatory, type II alpha)
- Fam117b (family with sequence similarity 117, member B)
- Cox6b2 (cytochrome c oxidase subunit 6B2)
- Gml2 (glycosylphosphatidylinositol anchored molecule like 2)
- Myh7b (myosin, heavy chain 7B, cardiac muscle, beta)
- Usp42 (ubiquitin specific peptidase 42)
- Tap2 (transporter 2, ATP-binding cassette, sub-family B (MDR/TAP))
- H2-Ab1 (histocompatibility 2, class II antigen A, beta 1)
- Phc1 (polyhomeotic 1)
- Syce2 (synaptonemal complex central element protein 2)
- Tcfl5 (transcription factor-like 5 (basic helix-loop-helix))
- Flnc (filamin C, gamma)
- Cish (cytokine inducible SH2-containing protein)
- Bsnd (barttin CLCNK type accessory beta subunit)
- Macrod1 (mono-ADP ribosylhydrolase 1)
- Zdbf2 (zinc finger, DBF-type containing 2)
- Ncoa1 (nuclear receptor coactivator 1)
- Crlf2 (cytokine receptor-like factor 2)
- Dmc1 (DNA meiotic recombinase 1)
- Zfp711 (zinc finger protein 711)
- Zfp362 (zinc finger protein 362)
- Zfp712 (zinc finger protein 712)
- Zhx2 (zinc fingers and homeoboxes 2)
- Susd4 (sushi domain containing 4)
- Rapsn (receptor-associated protein of the synapse)
- Syngr1 (synaptogyrin 1)
- Rnf17 (ring finger protein 17)
- Tex15 (testis expressed gene 15 meiosis and synapsis associated)
- 1700001L05Rik (RIKEN cDNA 1700001L05 gene)
- Ccn2 (cellular communication network factor 2)
- Cav1 (caveolin 1, caveolae protein)
- Eif3f (eukaryotic translation initiation factor 3, subunit F)
- B4galnt1 (beta-1,4-N-acetyl-galactosaminyl transferase 1)
- Grin2a (glutamate receptor, ionotropic, NMDA2A (epsilon 1))
- Ackr3 (atypical chemokine receptor 3)
- Ecm1 (extracellular matrix protein 1)
- Phlpp1 (PH domain and leucine rich repeat protein phosphatase 1)
- Nupr1 (nuclear protein transcription regulator 1)
- Fam217b (family with sequence similarity 217, member B)
- Rpl21 (ribosomal protein L21)
- Mthfd2 (methylenetetrahydrofolate dehydrogenase (NAD+ dependent), methenyltetrahydrofolate cyclohydrolase)
- Klf17 (Kruppel-like transcription factor 17)
- Slfnlnc (schlafen long noncoding RNA)
- Rpgr (retinitis pigmentosa GTPase regulator)
- Tg (thyroglobulin)
- Tmem74b (transmembrane protein 74B)
- Fbxl20 (F-box and leucine-rich repeat protein 20)
- Fam169a (family with sequence similarity 169, member A)
- Sdk2 (sidekick cell adhesion molecule 2)
- Wbp2nl (WBP2 N-terminal like)
- Pnck (pregnancy upregulated non-ubiquitously expressed CaM kinase)
- Emilin2 (elastin microfibril interfacer 2)
- Tnni2 (troponin I, skeletal, fast 2)
- Tmem45a (transmembrane protein 45a)
- Lrrn1 (leucine rich repeat protein 1, neuronal)
- Serpinb2 (serine (or cysteine) peptidase inhibitor, clade B, member 2)
